JARID2 (DataSet_03_403)
Homo sapiens, KnockTF

Method: differential expression after knockdown or knockout of a transcription factor or cofactor; direction is not given

Most changed genes, in the source's order (500):
APOA2, ALB, TMEM45B, COL2A1, MYH8, RAD51AP2, C5orf46, GC, AFP, TAL2, ROCK1P1, NAPSB, PLGLB2, CALCB, MIR3153, SLCO6A1, CXADR, CTNNA3, DSG1, GJA3, GUCY2D, NTSR2, MIR503, RPL21P44, TLX2,
ZNF732, GRIK1, GPRC5D, SPMAP1, MAGED4, SNORA30, CD200R1L, GCM1, PNMA5, LTK, KCNH3, S1PR4, PSG9, DMBT1, CYP1A1, TRIM58, EDAR, TRIM34, SCEL, IL1RAPL2, KRTAP1-5, SPNS2, ZBP1, CD27, MIR221,
EMID1, P2RY10, C1QTNF5, B4GALNT3, ASCL2, AGRP, GHRL, RLN1, SHE, CCNJL, TMC3, TCP10L, DCT, LY9, DBX2, NRARP, FABP12, ANKRD30BL, SNORD19, TIGD4, CLDN6, TRIM15, MIR491, PAGE5, STARD6,
CYP3A43, ELOVL2, MIR3682, XIRP2, EFNA2, NPTX2, TPTE2P3, ESM1, PTX4, FCRL5, MAEL, LPA, SLC7A13, SLC22A9, SFTPA2, NR1H4, DOC2B, NR1I2, LCE3A, CAPN8, RAMP3, NTRK1, PI15, NECAB2, PNPLA1,
CD180, OXCT2, SIRPB1, C20orf144, GRIK4, GTF2A1L, SOX15, LRRN1, CELP, ARHGAP15, DDX25, RIMBP3, TAC1, PRODH, TSGA10IP, INSL4, FAM9B, GRK1, SPRR2F, MIR181B1, FAM135B, SLC46A2, GDF3, PAH, SLC5A11,
MT4, PLCZ1, BDKRB1, GLI1, EHF, PROC, VNN1, TEX12, KRT9, SRRM4, PDE4C, KRT5, FSD1, SBK1, MATN4, DEFB1, POU5F1, FAM157A, SPAG17, B3GNT4, TREX2, TM4SF18, ZNF20, RAB6C, PGM5P2,
CPNE4, SLFN14, OTOA, HOPX, SNORA53, CIMAP1D, PKD2L2, CD300LF, EPHA8, SNORA28, OR2A20P, LCN15, RSPH9, SEZ6L, CLVS2, MIR553, C16orf54, CNDP1, SUGT1P3, PAPOLB, RXFP1, DRGX, STAB2, ANXA9, RIPPLY2,
CRYGN, PSG1, RIBC2, SUSD3, POU4F3, FUNDC2P2, SLC19A4P, CAPN6, KCNJ11, MTNR1B, SYNPO2L, NRG4, ALOX12, CYP4F11, TPTE2P1, SERPINB7, UCKL1-AS1, IL18, TAS2R20, FBXO43, KCNMB1, PDE6C, GPRIN3, JSRP1, CDH1,
KCNA2, KRTAP5-9, GIMAP4, SPEF1, GCNT2, HSPA12B, B3GALT1, GLS2, FSCN2, ZNF835, SYT5, HOXC12, NLRC3, IGLON5, FLT4, BTLA, OR2K2, CIMIP5, WASH7P, PRSS8, ANGPTL7, BEST4, ABHD14A-ACY1, FOXP3, FGF16,
NANOS3, DENND1C, HHIPL2, UNC5CL, TMEM184A, RASL11B, C8B, CALCA, MS4A4A, PF4, BTG4, OR2A42, COL17A1, LAX1, ECT2L, GRB7, MIR4324, RPGRIP1, KCNA3, TCAM1P, TNNT2, TRIML2, MGAT4C, CD28, GNG3,
DNAAF19, MIR3613, ASB4, ZSCAN5B, SNORD48, DBIL5P2, TBR1, CD300LG, SLC4A9, NLRP2, FAM157B, C8A, LHX2, VIL1, HCRTR2, MIR3671, LY6D, CYMP, NRIP2, DCDC1, KRTAP5-7, PCDHAC1, SACK1F, COL6A4P1, MIR4263,
SNORD91A, CNGA1, GDA, MIR23B, EDARADD, DCLK3, TTYH1, TTLL9, CDC42EP2, PIP5K1P1, GNGT2, TMEM132E, FAM133A, COL22A1, SNORA22, MIR410, KRT15, SULT1A3, TGM4, GUCA2B, IL20, CCR9, PDHA2, CAPSL, GZMK,
SCGB3A1, SLC35F1, OR6B1, PPEF1, SLITRK2, FGL1, TCF24, SPINK4, ENTPD8, CD3G, RIMBP2, TMEM179, TEKT5, GSG1L, CXADRP3, NWD1, MOV10L1, SFTA1P, DUOX1, HKDC1, OIT3, CCDC13, ORM2, DCHS2, SPC25,
CXCR5, GPM6A, ELFN2, RNASE6, LRRC37A, CAMP, ART3, SNORA77, GIMAP2, LUZP2, RDH12, CHRM2, PPP1R16B, TULP2, BAAT, OR1E1, IL12RB1, KIRREL3, FXYD6, IL1RAPL1, LRG1, CD37, APOH, SYCE2, LRP2,
FCER1A, FGF14, MPEG1, PLEK2, KRT18, HTR1F, SYT16, NGEF, LGALS2, SNORD12C, TXLNB, FAM27C, RAB37, MYB, VWA3B, CNTN5, CTSW, ARSF, TXNDC2, C4orf36, CFHR3, SPNS3, DNAH3, GP6, DPYSL5,
CPA3, LPAR4, SACK1A, PGPEP1L, SEL1L2, KLK2, TACSTD2, NELL1, CLEC7A, CYBB, SIGLEC7, SPINT1, SH2D2A, ST13P4, TACR1, SKOR1, CXCR2P1, AACSP1, SPN, CFI, CCDC158, P2RY4, MIR3677, RGS18, SNORD1B,
ATP1B2, VWA2, FABP5P3, WDR86, TRDN, SAA2, PTCHD3, KRT23, RASD2, S1PR5, IFI30, CD33, CCL11, GLYATL2, ADAMTS8, S100P, DPEP2, SNORD93, MMEL1, SNORD37, FOXQ1, NXNL2, CNNM1, PRR15, TDO2,
HLA-DOA, BATF2, GREM1, COL4A4, CCL7, KCNE2, CLDN1, SSTR1, APOA1, TDRD6, TNFRSF18, OPCML, TRIM73, DOK2, ERBB4, CTLA4, TEK, PKMYT1, TRPM3, ST6GALNAC2, TLR7, KIF21B, WBP2NL, TNFSF18, C11orf96,
CD1E, CDH6, DSC2, PROK1, RASAL1, DIRAS2, MYH2, TNC, OLR1, ENPP5, CDC25C, ADORA3, MYH13, ICAM5, IYD, SLC16A6, HOOK1, HCG4, GAL, FBXO47, SH2D3A, AADACL2, TMED6, CLEC18B, NRADDP,
SLC7A9, BTBD16, ALOXE3, APOBEC3H, DLL3, SNORD123, WBP11P1, CAPNS2, LINGO2, SNORD124, GSG1, GZMM, SACK1E, HAPLN2, TLR9, DLK1, CASP5, CLEC4G, MIR450A2, DRD4, FBXO39, SOX2, FGF20, SNORA38, CDSN
